Perturbed factor: HTATIP2 (DataSet_03_132)
Organism: Homo sapiens
Source: KnockTF
Method: differential expression after knockdown or knockout of a transcription factor or cofactor; direction is not given

Most changed genes, in the source's order (500):
SLC26A2, KRT6C, HSD17B3, SFRP1, SERPIND1, AKR1C1, PLCB4, IGFBP3, TARP, MMP13, CYP3A4, RELN, FGL2, SYTL2, AKR1C3, MUC20, ZSCAN26, PAM, ACTN2, TARBP1, PRKAR2B, LMO2, ID2, KLF4, ENPP5,
HSD3B1, ACP3, COL5A2, ADSS2, NMI, LAMC1, KLF10, CLU, CXCL8, MAP3K8, COLEC12, STK39, PTPRR, EXTL2, AKAP12, CYP3A7, FN1, GEM, DNASE1L3, TRIM36, MATN2, TNFAIP3, ROR1, HS3ST1, CBLB,
ANXA2, AGR2, SYNJ1, KAT2B, ADARB1, GLIPR1, KAT5, MALT1, ATF3, PCDH11X, HOXC13, EP300, SS18, CCL5, INPP4B, FMO5, COL16A1, KDM3A, CDKN1A, GABRB3, SORD, RASA1, LRBA, STXBP1, APOD,
TRIM35, ITGA3, TRPM8, RHOB, EPS8, SDC4, CA12, ITGAV, CITED2, NSF, FERMT2, GHR, ZZZ3, ZAP70, DSP, CRIP1, ST6GALNAC1, KLK4, ARHGEF12, TRAM2, MYC, SEC14L1, FMOD, RHOH, NPAT,
SLCO1B3, PRKD1, CYP27B1, C1orf116, NCOA7, GCLM, WWTR1, RIPK1, NPC1, RBAK, CHD8, AMIGO2, ALDH1A3, PGC, AKR1D1, NCOA4, AGL, LAMA4, FBXW2, NFKB1, ACAD8, ACVR1, MAPK6, LRRC14, ZNF318,
TIMP1, FBXO38, FAS, SDCBP, WWP1, HSD3B2, PA2G4, SNRK, PEG3, SIRT1, GSN, MX2, KCNAB3, HIVEP3, SPP1, SSBP2, QSOX1, PIK3R1, CTNND1, CD302, LGALS8, JUN, ALDH4A1, PACSIN2, HES1,
JUP, RAD9A, SLC22A1, THBS1, HELZ2, TRPC1, RND3, ADAMTS1, ABCC1, CFTR, ESD, ST3GAL1, ACTR3, LCP1, PATZ1, PPP3CB, NAIP, ATP1B1, F2RL1, SMAD3, ABHD2, PPP2R2A, FABP3, TRIP4, KAT7,
ADD3, FYRD1, LAT2, USP14, ERO1A, FHL2, IPO5, SRSF2, DYRK1A, VCL, PTEN, PYGB, IFNGR2, SVIL, HADHB, PEPD, RUNX2, MT1B, SNX19, UBE2V1, KYNU, CRY1, RNF6, TBP, PAK2,
CAPRIN1, MSH3, SUSD6, OTUD4, FOS, PTPN11, ZFX, IDE, KCNAB1, EDA, KTN1, TFRC, HSD17B6, PMAIP1, DNM1L, NR2C1, NRF1, GLUD1, CARM1, CYP24A1, SLBP, PHYH, AKAP13, SORT1, LSS,
RAD50, SMARCA1, SQSTM1, PAQR5, COPS2, S100A11, TUBGCP3, SLC38A2, ELF3, PRKAA1, ASRGL1, SART3, NSD1, MEST, LOX, NRIP1, ATP6V1A, STS, H3C10, PNRC1, SMAD7, MTMR9, GPI, ME2, EIF3I,
GSK3B, SMC6, TMPRSS2, CDK4, TGIF1, CSTB, CPD, PSMA1, PMS1, CDK6, ECM1, TCF4, VPS41, MSMO1, FBXO7, OXTR, APC, C1D, ACO1, EFCAB6, AIF1, PITPNB, ACTN4, CLK2, PIK3CB,
EIF5B, LIFR, GCH1, EXT2, PAQR6, ENPP1, SEC24A, MAP4K5, SNX25, MID1, TUSC3, STAT3, MRPS27, HERC3, WDR77, ATF6, EGFR, CXADR, CDK8, PTPRM, IDH3B, DDO, CPSF6, EXT1, PPIC,
MME, BAZ1A, MOCOS, SI, TAF1, ZNF211, RBPJ, TRPV6, CLDN12, AATF, EIF2S3, SMARCD1, TFG, RCN1, MLLT3, ZNF195, ZNF148, YWHAH, COL7A1, DECR1, HERC1, ACHE, TWF1, UGDH, UBE3A,
PRKAR1A, KRT8, ACSL3, HSD17B2, INSIG1, NEFL, TFF2, HEY2, DDX5, HPRT1, ABR, WASF3, ADH5, DHCR24, TRIM68, H2AZ1, HTATIP2, SREBF2, COMMD1, BMP2, NCOR1, KDM5A, SERPINB5, INHBB, ANKH,
GCA, PRIM1, YWHAZ, ZNF268, NELFCD, MKLN1, ARG2, KDM5D, ID1, HMGCR, SLC4A3, ATAD2, RAD54L2, GLRX, VAPA, DYNLT3, PPFIBP1, ATP11A, SKP1, APOBEC3B, ZIC2, NCK1, RCAN1, HMGCL, SMARCC2,
PHLDB2, TAGLN, NAT1, NKX3-1, DHRS2, AKAP1, ATP2A1, SOD3, MMD, SELENBP1, PTCH1, RELA, H2AC6, PRDX3, IFIT5, MYCN, H1-0, CLCN3, CTSB, ENO2, H4C14, RNF4, SUCLG1, UGT2B15, RAB6A,
NCOA6, SLC12A1, EFNA5, FEZ2, PSMA5, USP10, GNAI2, COL13A1, LRRC31, NEDD4L, AFF3, EXTL3, NDUFA12, ALAS1, RCHY1, GSTT2, SCNN1A, PHLDA2, NDUFA9, ABCG1, ATP2B1, RBMX, RHOA, TLE1, PGK1,
SMARCAD1, ARID1A, MRPL39, IDI1, SPDL1, GOT1, CD59, GGCX, ALDH2, SEPTIN7, ALCAM, POLR2A, PIAS1, MAZ, BARD1, IL13RA1, ARF6, TIGD1, APP, CRAT, RNF2, ZMIZ1, PAQR7, PDE7A, PTK2,
KHDRBS1, HSD17B12, UXT, NENF, NFIL3, ANTXR1, GSTA2, B2M, BPTF, RAP1B, PXN, MYOZ1, ABI2, SRCAP, COX5A, GNB4, IDH1, SAP18, ABCA5, PIAS3, AMD1, TSHB, BTD, TMEM39A, GNAQ,
GOLGA1, PIAS2, ZNF177, LASP1, UBE2I, ACAT1, AIMP1, CDC27, MAP4K1, ABCC4, DUSP4, RNASE4, JUND, TOB1, PGRMC1, NCOA3, UQCRC2, CREBBP, HLTF, RPLP0, ERGIC2, STAR, DLX1, ARHGEF5, SNU13
